Organism: Mus musculus
Source: Enrichr library TF Perturbations Followed by Expression
Set type: genes differentially expressed after knockdown, knockout, mutation or overexpression of the named gene
Resource: http://www.ncbi.nlm.nih.gov/geo/

Up-regulated or higher (320):
A4galt Aard Abcb4 Abcd3 Abhd17b Acer3 Adam17 Adgre5 Adi1 Adk Adrb2 ADSS Ahsa1 Amigo2 Anp32e Anxa1 Anxa3 Ap2m1 Apoe Arhgap45 Arid3a Arl2 Arl5a Arl8b Armcx2
Atg16l1 Atp13a2 Atp5mc2 Atp6v1a Atp6v1b2 Atp6v1e1 Atp8b1 B4galt4 Bcl11a Bex3 Bhlhb9 Bmal1 Btbd1 Calm2 Cpb1 Casp3 Cat Cbr1 Ccar1 Ccdc126 Ccl7 Ccn5 Ccr5 Cd180 Cd24a
Cd300lb Cd81 Cela1 Cfdp1 Chst11 Churc1 Cited4 Clec4d Cmtm6 Cnn3 Cntnap2 Cox7a2l Crebl2 Cyld Cyria Dctn6 Ddx25 Dhcr7 Dlg3 Dnaja4 Dnajc7 Dnm1l Dok2 Dusp2 Dynll1
Dyrk3 E2f6 Ebi3 Ednra Eef1g Eepd1 Ehd4 Eif1b Elf1 Enc1 Enpp5 Epdr1 Ercc6l2 Esco2 Esyt2 Etfb Evi2a Fam107b Fam221a Fdps Ffar2 Fkbp9 Flcn Flnb Fut4
Fut8 Fyb1 Gadd45a Galnt1 Galnt10 Galnt18 Galnt3 Gask1b Gbp3 Gch1 Gdf15 Gfi1b Ghitm Gltp Gp5 Gpx3 Gramd1b Grb10 Greb1 Grtp1 Gsto1 Gusb Gyg1 Haus8 Havcr2
Hdac1 Hdc Hmgn1 Hmgn3 Hmox2 Hsbp1 Hsd11b1 Hsd17b10 Hycc1 Hyi Dap Idh1 Ifngr1 Il18r1 Il1b Iqsec3 Irag2 Itgb2 Itpr1 Kbtbd2 Khsrp Mpp1 Klf1 Krcc1 Krt86
Lamp1 Lgals3bp Lgals8 Lipa Lonrf1 Lsm10 Lst1 Lxn Ly96 Mapkbp1 Memo1 Hgf Mid1ip1 Mkrn2 Mob1a Mpnd Mrpl24 Mrpl52 Msmo1 Psap Muc13 Nckap1 Nek9 Nfkb1 Nfkbia
Ngfr Nipa1 Nmb Nmrk1 Nomo1 Nrgn Nrn1 Nrp1 Nt5c3 Nuak2 Oat Optn Ormdl3 Oxct1 P2rx1 Paics Pbxip1 Pcbp1 Pcbp2 Pde8a Pdha1 Pdlim1 Pdzk1ip1 Phlda1 Phlda2
Phpt1 Pi4ka Pik3cb Pip5k1b Plau Plekhb2 Pold4 Poln Pomp Ppif Ppp2r1a Prdx3 Prg2 Pros1 Psenen Psmb9 Psmd10 Ptpru Rab10 Rab11fip5 Rac2 Ramp1 Ranbp9 Rapsn Rbm38
Rbm43 Rbp1 Rftn1 Rnf5 Rragc Rrm1 Rxylt1 S100a8 S100a9 Scand1 Scara5 Sdsl Sec11a Sec14l2 Sel1l3 Selenos Serp1 Serpinb2 Sgms1 Spp1 Sgsm1 Sh3bgrl Sirpa Skap2 Slc10a3
Slc13a2 Slc29a1 Slc2a1 Slc38a5 Slc39a8 Slc6a12 Slc9d1 Slpi Smarca1 Smim5 Snx10 Snx24 Acat2 Sod1 Sord Sort1 Spink4 Srm Srsf9 St13 St3gal1 St3gal5 Stk25 Sucnr1 Sugp2
Sumo3 Syn2 Syngr1 Tceal8 Tceal9 Tcf4 Tcn2 Tcp1 Tek Tfb2m Tfg Tfrc Tgm2 Tlr2 Tmem14c Tmem158 Tmem176b Tmem40 Tmem86a Top1 Tpp1 Tpsab1 Tra2a Trib2 Tsen15
Tsg101 Tspan32 Tspoap1 Twist2 Uap1 Ublcp1 Uchl3 Ufc1 Unc13b Usp22 Usp33 Vdac3 Vegfb Vps35 Vrk3 Whr1 Wtip Xpr1 Ywhaq Zfpm1

Down-regulated or lower (236):
Il1r2, F2r, Rhbdl2, Acap1, Pgls, Cd53, Usp18, Mmp7, Ank1, Kcnn4, Aqp9, Nme1, Large1, Myh9, Gpr176, Ubc, Rpl35a, Ifitm1, Plekha2, Adora2b, Dusp1, Itgb7, Rpl19, Sqstm1, Erich5,
Rps20, Pim3, Fxyd5, Chsy1, Lhfpl6, Zyx, Gramd4, Gata2, Errfi1, Fos, Ier3, Kcnab2, Igfbp5, Anpep, Samd9l, CSF2RBP1, Sap30, Runx1, Ell, Rgs10, Slc6a9, Ppa1, Fth1, Tmem51, Dmwd,
Il10ra, Traf7, Lpar6, Ddx3x, Cstf3, Osm, Emb, Emp1, Fam111a, Klf2, Csf2rb, Scin, Fgl2, Btg1, Rsu1, Tmtc2, H2ac12, Abi3, Smim3, Gfod1, Scarf2, Aldh3a1, Ttc27, Dennd1c, S100a10,
Cpa3, Ddx41, Rpl37a, Gpr146, Lztr1, Rgs1, Txnrd1, Ifrd1, Cd96, Pold1, Ccl4, Osgin1, Tshz3, Csrnp1, Junb, Tph1, Lcp1, Hic1, Cadps2, Id2, Rps21, Noct, Lrpap1, Mns1, Mdfic,
Ifitm2, Plscr1, Pdgfa, Rpl10, Anxa5, Rps14, H1f0, Pecam1, Prkcb, Ctsg, Myadm, Cx3cr1, H2ac15, Lpar1, Vegfc, Slco2b1, Ptprg, Spink2, Hrc, Cytip, Cd9, Arhgap20, Lmo4, Spns3, Rpl22l1,
Nxpe4, Hnrnpll, Lat, Zbtb2, Otulinl, H2az1, Tnfaip8, Rps27l, Mtss1, Plgrkt, Ddit4, Tuba8, Capn2, Gpr141, Gadd45g, H3c4, Ubb, Zfand2a, Cd34, Zxda, Ahrr, Ptma, Rgs9, Tyrobp, Marchf8,
Niban2, Acot11, CKMT1A, Tiam1, Ccnl1, Ltb4r1, Prf1, Stt3b, Glul, Hs3st1, Irs2, Cyp1b1, Klk8, Ncf4, Ccnd2, Tbc1d10c, Fermt2, Tmsb4x, Tbc1d8, Klf13, Rgs19, Tspan8, Cenpb, Sav1, Med28,
Klf9, Rgs12, Ovca2, Sbk1, Irag1, Vwf, Pepf, Asphd2, Mmd, Elovl5, Rap1gap2, Plk3, Aldh3a2, Tjp1, Hk2, Rpp25, Mif, Rplp1, Adgrg3, Calca, Ifitm3, Tmem154, Dennd3, Laptm5, Rec8,
S100a6, Lgals3, Tmprss7, Heatr5a, Shisa2, Hgfac, Cd93, Tpsb2, Sem1, Coro1c, Ptms, Cd69, Tesk1, Rab3d, Myo1g, Avil, Tnfaip3, Cd244a, Ints1, Egr1, Ubash3b, Gapdh, Rack1, Pigz, Asb2,
Lypla2, Pxdc1, Magohb, Oit3, Cdkn1a, Emilin2, Stau2, Slc2a6, Grm6, Cma1, Fau

Gene set: AHR KO MOUSE GSE44715 CREEDSID GENE 1466
Study: GSE44715
